Organism: Homo sapiens
Source: Harmonizome dataset Tahoe Therapeutics Tahoe 100M Perturbation Atlas
Set type: drug perturbation
Association: gene-drug perturbation associations by differential expression of gene following drug perturbation
Measurement: gene expression by RNA-seq

Increased expression (100):
IGFBP3 COL6A3 CDH13 NKAIN3 VEGFA SPOCK1 MYH9 ZSWIM6 HIVEP2 MBNL1 SPARC GBE1 PLOD2 MACF1 HDAC9 FBN1 GLIS3 DST VCL INTS6 ITGA2 MAP4K4 BNIP3L ADAMTS6 HMGA2
DCBLD2 PLEC FLNA PDE3A TLE4 LAMC1 SRRM2 EGFR NEK10 MSN KPNA4 ATP2B4 SLC4A7 PPP1R15A PDLIM5 GOLGB1 SPTBN1 NABP1 MYO10 WWTR1 FERMT2 JAG1 DSPP BRD2 ATXN1
PPFIBP1 ITPR1 NHS NALF1 EPHB1 ARHGAP24 MICAL2 SFPQ HYOU1 EIF5 MAGI2 VMP1 RBMS3 CYTH3 HUWE1 KLF12 ADAM19 ATP2B1 FOSB SLIT2 SLC38A2 AKAP12 CSNK1A1 FBXL7 CAMK2D
STC2 GFPT2 PICALM MRTFA SPTAN1 EIF4G1 ITGA11 RAD51B AKAP9 SAMD4A GLS2 CRIM1 ZMYM4 EXOC6B ANXA1 ARFGEF1 KCTD16 SETBP1 ARHGAP22 LPP GATAD2A NAV3 RCOR1 STARD13 MBNL2

Decreased expression (100):
HSPA5, COL1A1, VIM, GAPDH, FN1, MT2A, CXCL8, TMSB10, TIMP3, NDRG1, LOXL2, RPL35A, IER3, LDHA, COL1A2, HSP90B1, NAMPT, STC1, RPS8, CD44, LGALS1, TPM4, ENO1, TGFBI, FTH1,
PTMA, KLF7, FTL, HLA-B, F3, ATP13A3, SLC39A14, S100A9, LMAN1, RRBP1, B2M, TPT1, TMEM158, EIF1, P4HA2, ANXA2, ACTG1, PGK1, RPL11, TM4SF1, INHBA, MARCKS, LOC112694756, SERPINE2, RPL23,
RPL26, S100A6, RPL34, RPLP1, TMSB4X, GNAS, RAB2A, LTBP1, CANX, RTN4, NFKBIZ, RAD21, PABPC1, STAT1, CAVIN1, OSMR, SEPTIN7, RPL30, RACK1, PJA2, RPS24, RPL7, RPL12, IL6, PDE10A,
ELL2, PARP14, RPS19, RPS21, YWHAZ, RPS20, COL3A1, RPL28, RPLP0, SERPINE1, MT1X, RPS13, RPL8, ERRFI1, RPS6, VDAC1, TFPI, RPL19, SOD2, CADM1, RPS5, DPYSL3, BHLHE40, UQCRB, ANKRD12

Gene list: Pyridoxine (hydrochloride)_HS-578T
Pyridoxine (hydrochloride) perturbation in HS-578T cell line (Tahoe Therapeutics)
